Organism: Homo sapiens
Source: CM4AI KOLF21J CRISPRi Gene Perturbation Atlas, Harmonizome

Up-regulated genes (257):
NNT, SPIN1, GJB3, COMMD4, VNN2, TMPRSS11D, RP1L1, SHCBP1L, APBA1, SLC29A1, OOSP1, COQ8A, IL17D, PNLDC1, LRRC15, SLC5A8, C21orf91, LTBP1, LCN15, GLT1D1, RNF39, THRSP, IMPA2, GGT6, LYNX1,
LHX6, BPIFB1, TMEM138, HS3ST6, PTPN22, VSTM2B, SEPTIN14, WHR1, ITK, CRYAA, KCNK9, PTPRC, RAD51C, ARHGAP10, TXLNG, PDE1B, RUNX3, ITPKA, ANKRD55, IQCJ, FBXL8, TUBB2B, GMNC, ACKR2, STMN4,
SH3GLB2, NT5DC4, NEK6, CAPN14, CCDC63, OOSP3, CCN6, FAM240C, RBM19, ALOXE3, TTC9B, VCX, TRPC7, GRAPL, PRDM13, MUSTN1, C1orf162, TCN1, SMIM36, H2AC6, SDR42E2, PROC, RNF151, FNDC1, CELF3,
NEURL1B, ACTR2, UBQLNL, SYCP3, ANGPTL8, SP5, P2RX2, UROD, TMEM132D, NCF1, EGR2, ARPC1A, APOC3, CLK1, NKX2-6, ANKFN1, EBF4, MTRR, TP53INP2, SNTN, CAMK2D, OTP, ZIC4, KANK4, GBX2,
ARHGDIB, TMIGD2, MAP3K7CL, DMRT1, TSPAN10, TTBK1, MAS1, GUCY2D, CPNE4, BAALC, TLR5, IMPG1, PPP2R3A, DNAJC5G, CYTIP, GCKR, MUC20, ETV7, AQP4, GLYATL2, SVOP, ZNF99, TMPPE, GALK1, TG,
CHID1, CST6, AVPR1A, IRF8, STAP1, WNT9B, ALPG, KASH5, CIRSR, SLC7A4, ZNF843, TCP11X2, ADGRA1, SLC23A3, BAIAP2L1, CLCF1, GPR20, PON1, PRPF18, MTNR1B, SLC35B1, NUTM2E, PHF24, CXCL2, KIF4B,
PPP2CA, TUBB3, SUGP1, SIX2, XPNPEP2, ABRACL, UAP1, SMIM43, LRRK2, GAD2, NPFF, TNNT3, KLRF2, STEAP4, SPAG6, P2RY13, NPY2R, MS4A13, ABCA10, CNTF, KNG1, OR1R1, TACR2, TIGD3, PDP1,
MYMK, AKR1C2, SLC6A2, NOVA1, SCIMP, CX3CR1, KLHL41, FMR1NB, LPIN2, PPP1R14C, BPIFC, CREB3L3, TM4SF4, KCNV1, UBE3A, PVALEF, PCDH8, C11orf86, OLIG1, BTNL3, CCDC198, ZAR1L, SCARA5, OR4D2, POU3F2,
PTHLH, SEPTIN12, NPR3, ADGRF3, MAGEA2, OR51I2, GALR3, PECAM1, CCNP, ECHS1, CEP295NL, HSD17B11, PHOX2A, SLX1A, HNRNPH3, C20orf144, CHRNG, OR4M2, OR6J1, SLC35B3, IRX4, KHDC3L, VSNL1, POMP, GRM2,
SLC22A14, ERLEC1, ATOH7, NR5A1, NAPEPLD, HSD17B13, ACE, SLC1A1, CABP7, THPO, ELOVL3, AMER2, LHX2, CCDC87, SPON2, SNX13, MAT2A, TTLL8, GOLGA8N, CFAP45, S100A14, AMH, PANK3, PF4V1, FARP2,
ADAM8, NDP, TLR6, THAP10, ERMN, SLTM, PIWIL3

Silenced gene: ZNF468
